Organism: Homo sapiens
Source: Harmonizome dataset CM4AI KOLF21J CRISPRi Gene Perturbation Atlas
Set type: gene perturbation
Association: gene-gene perturbation associations by differential expression of gene A following perturbation of gene B
Measurement: gene expression by RNA-seq

Increased expression (246):
MAP3K7CL, TAL2, TNIP3, BRINP2, BIRC3, TRPV2, CYP4F12, GADL1, TMEM79, SPNS2, KCNMB1, TUBB1, PDE7B, NPAP1, OR52H1, KLRK1, BTK, MAGEA4, TTC21A, SLC35G5, MBLAC1, MTTP, CPB2, FOXJ1, ATOH1,
ABRA, MMRN1, APOA1, NRGN, ICAM4, GLB1L, LOXL4, GALNT9, ZNF648, TSSK1B, PODN, KRTAP12-1, DIO1, AVP, CYP27B1, ETV7, GABARAP, NWD1, TIE1, PANO1, RNASE9, TMEM215, EQTN, LINC02268, CCDC163,
TRMO, DERPC, EIF2S3B, CES4A, RAG1, GPR35, TRPC7, OR2T8, CABCOCO1, SPACDR, ODAPH, ADAMTSL4-AS2, LINC02560, C17orf114, C20orf204, H3-7, SERTM2, TMEM272, PEAK3, MUCL3, TBC1D3L, RSPH4A, APOBEC3A, MSX1, ATP12A,
DSG1, NXPE1, LGALS7B, TLE6, SVEP1, SLC22A10, FOLR1, PRR18, S100G, GSC, ADRB3, PAPOLB, PROC, DOK7, DOK2, OR52E4, KHDC1L, TAS1R3, CACNG2, EGFLAM, ZPLD1, FBP2, CCL25, FNDC8, IFNL4,
IL40, GRIN3B, TP53AIP1, ZCCHC12, PRF1, SAMD5, MESP1, OCM, APOB, ITGB3, APOM, FBXO39, BAHCC1, KCNK9, SULT2A1, GOLGA6C, CAMK2A, PAGE4, KLF1, S100Z, APOC2, CLEC4G, AQP4, MAMLD1, PEBP4,
MAB21L1, C2CD4A, PCDHGA5, EDN3, STAB1, TF, TSPAN16, FAIM2, FAM25A, C5AR1, PPEF1, RAB6C, SPATA18, FGF16, CHAD, ZNF835, SLC36A2, GOLGA8H, HTR4, PADI4, SEZ6L, LGALS14, CSF1R, STAB2, RBBP8NL,
CMTM5, VAV1, COL11A2, CEACAM16, INSM1, GPR62, ADGRD1, FLRT3, MYH7B, GPHA2, CCNI2, ACSM5, PADI6, SIRT2, ARL9, RUMY1, NRN1L, LRATD1, SFT2D1, ATP13A5, MAN1A2, SCYL1, DAAM2, ZNF446, COX6B2,
TNFAIP3, ADM5, ARL11, QRFPR, KAT2B, BTBD17, EFCAB8, TMSB15C, SMCO2, AP2S1, TMEM128, MRS2, REC8, ERLIN1, PGAP3, MAN2C1, CCDC28A, RPL23A, AK6, ROMO1, DNAJC28, SPSB3, TAF6, FBXO17, VTI1B,
CSMD3, MISP3, ADGRD2, SIX5, SPATC1L, SNF8, FAM217B, HRAS, DRAM1, IRF2, SAR1A, CXADR, FTL, IFT81, GNAI3, FTH1, HMGXB3, ALG3, NYNRIN, DYNLT2, RNF130, EBP, SC5D, FAHD2B, RIC8A,
MOGS, BBS4, ARPC3, RAPGEF3, ANG, SP1, URM1, LYPLA2, CABIN1, LRRC14, ZNF287, IBTK, NOLC1, RPS20, TUBB2B, HPF1, HMGN4, TCP11L2, PDP2, PPP2R2A, PRR12

Decreased expression (119):
GDPD5 ADPRHL1 INSYN2B CYP39A1 ZNF750 IFT70B GPR18 IQCC REEP1 FRS3 GDA FBXO32 NR1I2 STRIT1 SEMG1 GABRG1 FFAR4 CD164L2 ECEL1 NCCRP1 MYL7 FAM9B AKAP3 AKR1C1 KIF19
P2RY6 CLEC6A XIRP2 HAO2 H4C1 UBE2L5 HUS1B MINDY4B GET4 NGEF C6orf136 VASN ZNF497 ZDHHC23 DFFB MCM10 NOD1 IQCE DAGLA NFE2L1 HACL1 CLTCL1 RNPC3 TSPAN17 C8orf82
ZYG11A SAXO1 TOM1L2 LRBA PAK2 CDHR3 TBC1D30 SLC15A1 EXOC3L2 PNMT OR3A2 NALCN COMMD3 TOX2 SIT1 SMAP2 TAS2R4 MAN1B1 ZNF764 RHD NICN1 JMJD6 ELMO2 LRRC69 TAFA4
SIPA1L1 HAUS5 GABPA EIF2S2 TTC28 SMARCD2 PPFIA4 NCOA2 MED18 KCTD18 SNED1 NAALADL1 DCUN1D3 NOS1AP OTOGL AOAH TXK NOXO1 EBF1 SHISAL2A RXYLT1 TPH2 ALG9 FCRL5 ZNF627
TMT1A ANOS1 CLDN10 MBOAT1 ZDHHC13 DGCR8 PHLDA3 BBS9 KIAA0408 PSD3 ZNF654 ODR4 APOO NHSL2 AP1AR USP18 DYNLT3 DBN1 NUP107

Gene list: F8A2
coagulation factor VIII associated 2 (NCBI Entrez Gene Database, 474383)
